baclofen-6313
Homo sapiens, Harmonizome dataset CMAP Signatures of Differentially Expressed Genes for Small Molecules

Set type: small molecule perturbation
Association: gene-small molecule associations by differential expression of gene following small molecule perturbation
Measurement: gene expression by microarray

Increased expression (99):
SYNJ2 ZMIZ2 LRP2 SMARCA2 CACNA1G MTCL2 TCP10L3 MAPKAPK2 KIR2DS1 EIF4G2 TMT1A SVEP1 CCDC198 CLEC11A EXOSC1 PAK6 H4C4 LAMB4 TMPRSS6 UTP14A MXD3 PRB3 RAPGEF5 PKNOX1 TMEM63A
PECAM1 PIN1P1 CIDEB KYNU CD79B NAB2 GPRC5D MRAS TRABD SERPINA1 IRF4 BCL2 LLPH TNIK DCTN1 G3BP1 PTPN18 SMG5 MPZL2 USP19 TRMT9B HMG20B TACR1 KIF1A TAP2
EFNA3 KCNV1 LDLRAD4 KHDRBS1 FRMPD1 ARHGEF11 ESR1 ABHD2 BTF3P11 INO80B LY6D KLHL4 STS MMRN2 SSTR2 ACSM3 MAL PRPH2 PPARD RIMS2 MAPRE2 PLXNC1 COL10A1 LRCH4 PLEKHG6
ATN1 GABRR2 ZFAND6 MRTFA CD52 KCNJ2 SYK ABCC6 CLUHP3 KCNAB1 CDH8 SSH3 SNRK HABP4 CTNS ITGB3 WWOX LOXL3 GLRX3 OPRPN MTRF1L BRF2 ALDH6A1 ERC1

Decreased expression (99):
- NT5E (5'-nucleotidase ecto)
- BGLAP (bone gamma-carboxyglutamate protein)
- SGMS1 (sphingomyelin synthase 1)
- CCNT1 (cyclin T1)
- BAG4 (BAG cochaperone 4)
- LDAF1 (lipid droplet assembly factor 1)
- WDR5B (WD repeat domain 5B)
- MLST8 (MTOR associated protein MLST8)
- ARID3B (AT-rich interaction domain 3B)
- SPATA2L (spermatogenesis associated 2 like)
- F8 (coagulation factor VIII)
- PACS1 (phosphofurin acidic cluster sorting protein 1)
- PLSCR4 (phospholipid scramblase 4)
- MICAL3 (microtubule associated monooxygenase, calponin and LIM domain containing 3)
- GJC1 (gap junction protein gamma 1)
- HSPB8 (heat shock protein family B (small) member 8)
- TGIF1 (TGFB induced factor homeobox 1)
- POM121 (POM121 transmembrane nucleoporin)
- MCRS1 (microspherule protein 1)
- APIP (APAF1 interacting protein)
- CAPN15 (calpain 15)
- LOC202181
- ABTB2 (ankyrin repeat and BTB domain containing 2)
- PLCD1 (phospholipase C delta 1)
- USP5 (ubiquitin specific peptidase 5)
- PTPN13 (protein tyrosine phosphatase non-receptor type 13)
- MYO1E (myosin IE)
- CEMIP2 (cell migration inducing hyaluronidase 2)
- TIMM50 (translocase of inner mitochondrial membrane 50)
- SLC43A1 (solute carrier family 43 member 1)
- NADSYN1 (NAD synthetase 1)
- PLIN3 (perilipin 3)
- HLX (H2.0 like homeobox)
- SMG1 (SMG1 nonsense mediated mRNA decay associated PI3K related kinase)
- MEIS1 (Meis homeobox 1)
- MICAL1 (microtubule associated monooxygenase, calponin and LIM domain containing 1)
- LBR (lamin B receptor)
- LIG1 (DNA ligase 1)
- PER3 (period circadian regulator 3)
- MUC7 (mucin 7, secreted)
- ECM1 (extracellular matrix protein 1)
- SLC39A1 (solute carrier family 39 member 1)
- MUC3B (mucin 3B, cell surface associated)
- ZNF442 (zinc finger protein 442)
- SH3TC2 (SH3 domain and tetratricopeptide repeats 2)
- ELOVL4 (ELOVL fatty acid elongase 4)
- RANBP17 (RAN binding protein 17)
- MYL5 (myosin light chain 5)
- MAGOHB (mago homolog B, exon junction complex subunit)
- POGLUT2 (protein O-glucosyltransferase 2)
- SNORA21 (small nucleolar RNA, H/ACA box 21)
- MN1 (MN1 proto-oncogene, transcriptional regulator)
- COLGALT2 (collagen beta(1-O)galactosyltransferase 2)
- PALB2 (partner and localizer of BRCA2)
- MNS1 (meiosis specific nuclear structural 1)
- DHX8 (DEAH-box helicase 8)
- BCAS3 (BCAS3 microtubule associated cell migration factor)
- PRR7 (proline rich 7, synaptic)
- PPP4R3B (protein phosphatase 4 regulatory subunit 3B)
- C1QTNF1 (C1q and TNF related 1)
- UQCC1 (ubiquinol-cytochrome c reductase complex assembly factor 1)
- TMEM121 (transmembrane protein 121)
- PCYT2 (phosphate cytidylyltransferase 2, ethanolamine)
- NOTCH1 (notch receptor 1)
- PEPD (peptidase D)
- HOXC13 (homeobox C13)
- ZNF571 (zinc finger protein 571)
- SLC4A2 (solute carrier family 4 member 2)
- ACTR8 (actin related protein 8)
- LRFN3 (leucine rich repeat and fibronectin type III domain containing 3)
- RNF31 (ring finger protein 31)
- ZFYVE16 (zinc finger FYVE-type containing 16)
- TUBA3C (tubulin alpha 3c)
- HAUS6 (HAUS augmin like complex subunit 6)
- CPOX (coproporphyrinogen oxidase)
- MAMLD1 (mastermind like domain containing 1)
- TMEM156 (transmembrane protein 156)
- FAM50B (family with sequence similarity 50 member B)
- SLC10A3 (solute carrier family 10 member 3)
- RRN3 (RNA polymerase I transcription factor RRN3)
- FKBP1B (FKBP prolyl isomerase 1B)
- ZNF552 (zinc finger protein 552)
- CCDC68 (coiled-coil domain containing 68)
- CEP131 (centrosomal protein 131)
- CCZ1B (CCZ1B vacuolar protein trafficking and biogenesis associated)
- RARS1 (arginyl-tRNA synthetase 1)
- TMUB2 (transmembrane and ubiquitin like domain containing 2)
- CIAO3 (cytosolic iron-sulfur assembly component 3)
- MAST3 (microtubule associated serine/threonine kinase 3)
- GNA13 (G protein subunit alpha 13)
- HIRA (histone cell cycle regulator)
- PIEZO1 (piezo type mechanosensitive ion channel component 1 (Er blood group))
- P2RX5 (purinergic receptor P2X 5)
- ALKBH4 (alkB homolog 4, lysine demethylase)
- SLC2A10 (solute carrier family 2 member 10)
- THAP1 (THAP domain containing 1)
- PRR3 (proline rich 3)
- RASA2 (RAS p21 protein activator 2)
- EDC4 (enhancer of mRNA decapping 4)
